Gene list: Tropicamide
Species: Homo sapiens
Database: Enrichr library Proteomics Drug Atlas 2023
Set type: proteins whose abundance changes after treatment with a compound
Resource: https://www.nature.com/articles/s41587-022-01539-0

Up-regulated or higher (141):
- LYST (lysosomal trafficking regulator)
- TCF12 (transcription factor 12)
- ORMDL1 (ORMDL sphingolipid biosynthesis regulator 1)
- RPE (ribulose-5-phosphate-3-epimerase)
- MON1B (MON1 vesicular trafficking associated B)
- RBKS (ribokinase)
- GFOD1 (Gfo/Idh/MocA-like oxidoreductase domain containing 1)
- S100A14 (S100 calcium binding protein A14)
- VDR (vitamin D receptor)
- TSPAN31 (tetraspanin 31)
- WDR89 (WD repeat domain 89)
- GXYLT1 (glucoside xylosyltransferase 1)
- MSX2 (msh homeobox 2)
- COQ6 (coenzyme Q6, monooxygenase)
- ATF7 (activating transcription factor 7)
- CHDH (choline dehydrogenase)
- VGF (VGF nerve growth factor inducible)
- PRR5 (proline rich 5)
- HSBP1 (heat shock factor binding protein 1)
- RAC3 (Rac family small GTPase 3)
- VMA21 (vacuolar ATPase assembly factor VMA21)
- ZFP62 (ZFP62 zinc finger protein)
- ARPP19 (cAMP regulated phosphoprotein 19)
- AGAP2 (ArfGAP with GTPase domain, ankyrin repeat and PH domain 2)
- PDE5A (phosphodiesterase 5A)
- MED19 (mediator complex subunit 19)
- MEX3C (mex-3 RNA binding family member C)
- POLR2K (RNA polymerase II, I and III subunit K)
- ST3GAL1 (ST3 beta-galactoside alpha-2,3-sialyltransferase 1)
- IL17RD (interleukin 17 receptor D)
- CSTF2 (cleavage stimulation factor subunit 2)
- SIKE1 (suppressor of IKBKE 1)
- DPY30 (dpy-30 histone methyltransferase complex regulatory subunit)
- PKP2 (plakophilin 2)
- IFITM3 (interferon induced transmembrane protein 3)
- NDUFAB1 (NADH:ubiquinone oxidoreductase subunit AB1)
- ABHD4 (abhydrolase domain containing 4, N-acyl phospholipase B)
- GDPGP1 (GDP-D-glucose phosphorylase 1)
- RAB30 (RAB30, member RAS oncogene family)
- RABIF (RAB interacting factor)
- KSR2 (kinase suppressor of ras 2)
- ARHGAP22 (Rho GTPase activating protein 22)
- TIMM8B (translocase of inner mitochondrial membrane 8 homolog B)
- PRR3 (proline rich 3)
- MLLT1 (MLLT1 super elongation complex subunit)
- SERINC1 (serine incorporator 1)
- PLEKHA6 (pleckstrin homology domain containing A6)
- POLR2J (RNA polymerase II subunit J)
- ZNRD2 (zinc ribbon domain containing 2)
- C2CD4C (C2 calcium dependent domain containing 4C)
- SMIM26 (small integral membrane protein 26)
- FN1 (fibronectin 1)
- TWF1 (twinfilin actin binding protein 1)
- ELMO1 (engulfment and cell motility 1)
- ENPP1 (ectonucleotide pyrophosphatase/phosphodiesterase 1)
- BID (BH3 interacting domain death agonist)
- NEDD4 (NEDD4 E3 ubiquitin protein ligase)
- ZNF658 (zinc finger protein 658)
- PCGF2 (polycomb group ring finger 2)
- CYP24A1 (cytochrome P450 family 24 subfamily A member 1)
- SNTB1 (syntrophin beta 1)
- SLC61A1 (solute carrier family 61 member 1)
- EIF4EBP1 (eukaryotic translation initiation factor 4E binding protein 1)
- SLC30A6 (solute carrier family 30 member 6)
- H1-2 (H1.2 linker histone, cluster member)
- UBE2B (ubiquitin conjugating enzyme E2 B)
- TMEM70 (transmembrane protein 70)
- AREL1 (apoptosis resistant E3 ubiquitin protein ligase 1)
- ARL8A (ARF like GTPase 8A)
- RBAK (RB associated KRAB zinc finger)
- GORASP1 (golgi reassembly stacking protein 1)
- HMGB2 (high mobility group box 2)
- PXN (paxillin)
- KRTCAP3 (keratinocyte associated protein 3)
- HERC4 (HECT and RLD domain containing E3 ubiquitin protein ligase 4)
- SMIM19 (small integral membrane protein 19)
- NAA38 (N-alpha-acetyltransferase 38, NatC auxiliary subunit)
- HSPA12B (heat shock protein family A (Hsp70) member 12B)
- BBS10 (Bardet-Biedl syndrome 10)
- PFDN1 (prefoldin subunit 1)
- MAP2K5 (mitogen-activated protein kinase kinase 5)
- EIF4EBP2 (eukaryotic translation initiation factor 4E binding protein 2)
- GID8 (GID complex subunit 8 homolog)
- MARCHF6 (membrane associated ring-CH-type finger 6)
- RXRA (retinoid X receptor alpha)
- DOHH (deoxyhypusine hydroxylase)
- TLE2 (TLE family member 2, transcriptional corepressor)
- BDP1 (BDP1 general transcription factor IIIB subunit)
- RGPD2 (RANBP2 like and GRIP domain containing 2)
- SRI (sorcin)
- ATP8B2 (ATPase phospholipid transporting 8B2)
- CIAO3 (cytosolic iron-sulfur assembly component 3)
- TIMM8A (translocase of inner mitochondrial membrane 8A)
- XTBD1 (XRN2 binding domain containing 1)
- UBQLN4 (ubiquilin 4)
- SOX12 (SRY-box transcription factor 12)
- XBP1 (X-box binding protein 1)
- ANK3 (ankyrin 3)
- NDUFB8 (NADH:ubiquinone oxidoreductase subunit B8)
- RNF19A (ring finger protein 19A, RBR E3 ubiquitin protein ligase)
- REV1 (REV1 DNA directed polymerase)
- SELENOF (selenoprotein F)
- MRPL12 (mitochondrial ribosomal protein L12)
- TOMM7 (translocase of outer mitochondrial membrane 7)
- TRMT112 (tRNA methyltransferase activator subunit 11-2)
- NUCB2 (nucleobindin 2)
- LAMA5 (laminin subunit alpha 5)
- CYBA (cytochrome b-245 alpha chain)
- KLHL20 (kelch like family member 20)
- KCNN4 (potassium calcium-activated channel subfamily N member 4)
- AMDHD1 (amidohydrolase domain containing 1)
- DBI (diazepam binding inhibitor, acyl-CoA binding protein)
- OGG1 (8-oxoguanine DNA glycosylase)
- ST3GAL4 (ST3 beta-galactoside alpha-2,3-sialyltransferase 4)
- TRAPPC10 (trafficking protein particle complex subunit 10)
- PFDN5 (prefoldin subunit 5)
- ZNF566 (zinc finger protein 566)
- DIXDC1 (DIX domain containing 1)
- KAT6B (lysine acetyltransferase 6B)
- SPRTN (SprT-like N-terminal domain)
- DCTPP1 (dCTP pyrophosphatase 1)
- ST6GALNAC4 (ST6 N-acetylgalactosaminide alpha-2,6-sialyltransferase 4)
- MLX (MAX dimerization protein MLX)
- DENND4B (DENN domain containing 4B)
- BOD1 (biorientation of chromosomes in cell division 1)
- ANGPTL4 (angiopoietin like 4)
- PPIE (peptidylprolyl isomerase E)
- MED10 (mediator complex subunit 10)
- CNBP (CCHC-type zinc finger nucleic acid binding protein)
- EID2 (EP300 interacting inhibitor of differentiation 2)
- ACTBL2 (actin beta like 2)
- PTGS1 (prostaglandin-endoperoxide synthase 1)
- KATNBL1 (katanin regulatory subunit B1 like 1)
- DUSP9 (dual specificity phosphatase 9)
- PPP4R4 (protein phosphatase 4 regulatory subunit 4)
- FBXO33 (F-box protein 33)
- BET1L (Bet1 golgi vesicular membrane trafficking protein like)
- UBE2G2 (ubiquitin conjugating enzyme E2 G2)
- ZNF724 (zinc finger protein 724)
- MAPKAP1 (MAPK associated protein 1)
- ELK3 (ETS transcription factor ELK3)

Down-regulated or lower (144):
AASDH, ABHD2, ADGRE2, ADGRG6, ADPRH, AGFG2, ALG12, ALOXE3, AMACR, ANKS6, ARMC7, ATE1, BABAM1, BMP1, C1GALT1C1, CA8, CALU, CCDC150, CDA, CDC26, CENPO, CEP63, CFAP58, CHKB, CLGN,
COMTD1, COX11, CPLANE1, CTSC, CYP4V2, DKK1, ERCC6L2, ETNK2, ETS1, ETV5, F10, F2R, FABP6, FBXW2, FBXW4, FCHSD1, FDXACB1, FICD, FXR1, FZD3, GPBP1L1, HERC5, KANK3, KCTD12, KCTD21,
KIZ, KLF3, LAMA2, LCP1, LRP4, LTBP4, LYPD3, MAST1, MCTP2, MED25, MED31, MEST, METTL25, MEX3A, MKX, MLLT6, MTX2, MYPOP, MZT2B, NAP1L1, NCKAP5L, NEIL3, NHSL1, NR1D2, NUDT18,
OSGIN1, PABPN1, PDE6D, PDP2, PGBD2, PIK3C2B, PIWIL2, PLEKHH1, PPARD, PPP1R26, QTGAL, RAP1GAP, RASSF3, RCAN3, RCHY1, RHBDD1, RHBDD2, RNASEH1, RNF126, SERAC1, SERBP1, SGSM1, SHC4, SIGMAR1, SLC11A2,
SLC12A4, SLC19A2, SLC25A28, SLC38A7, SS18L1, STARD3, STK17B, STON2, TAX1BP3, TDRKH, TFAP2A, TFDP2, TGFB1I1, TMOD1, TNIP2, TREX1, TRIM29, TRIM35, TRPM7, TSEN15, TSLIG3C, TSR2, TTBK2, TTC9C, TTLL4,
TUBA1C, TXNDC16, UTP14C, VWA5B2, WWOX, XRCC5, YAE1, YPEL5, ZBED8L, ZNF14, ZNF226, ZNF286A, ZNF302, ZNF410, ZNF652, ZNF692, ZNF76, ZNF808, ZNF92
